# BRD-A02481876_Importazole_NCIH596_6.0_h_60.0_um

Organism: Homo sapiens
Source: Harmonizome dataset LINCS L1000 CMAP Signatures of Differentially Expressed Genes for Small Molecules
Set type: small molecule perturbation
Association: gene-small molecule associations by differential expression of gene following small molecule perturbation
Measurement: gene expression by L1000 assay

Increased expression (80):
1060P11.3 AGR2 AREG ATF3 ATF4 ATP1B1 BHLHE40 BTG1 CADM1 CBLB CCL18 CCND2 CD55 CEACAM6 CEP15 CHMP2B CLDN1 COL15A1 COL1A1 CXCL1 CXCL2 CXCL8 DDX10 DHRS2 DPT
DUSP4 DUSP6 FABP4 FABP5 FHL2 FKBP11 FOSL1 FST GADD45A GCNT3 GDF15 GDPD3 GNG12 GRN H1-0 H2AZ2 HLA-DQB1 HSPA13 IGF1R INHBA KCTD5 KLF4 MAFF NFIL3 NIBAN1
OGT PCK2 PHLDA1 PI3 PLAU PMAIP1 PPARG RBP4 RBPMS RGCC S100P SC5D SDC2 SLC38A1 SNAI2 SPARCL1 SPATS2L SPHK1 SPRR1A SPRR1B SPRR2B SRP72 STK17A TARS1 TNFRSF12A
TRIB3 UPP1 VGLL4 WIPI1 XBP1

Decreased expression (54):
- TPD52L1 (TPD52 like 1)
- DEFB1 (defensin beta 1)
- UCHL1 (ubiquitin C-terminal hydrolase L1)
- CX3CR1 (C-X3-C motif chemokine receptor 1)
- ADD3 (adducin 3)
- GASK1B (golgi associated kinase 1B)
- CSRP1 (cysteine and glycine rich protein 1)
- SORD (sorbitol dehydrogenase)
- ZEB2 (zinc finger E-box binding homeobox 2)
- IFI44L (interferon induced protein 44 like)
- PTGDS (prostaglandin D2 synthase)
- ATP2B4 (ATPase plasma membrane Ca2+ transporting 4)
- NOTCH2 (notch receptor 2)
- HBB (hemoglobin subunit beta)
- AKAP7 (A-kinase anchoring protein 7)
- ATP6V0E2 (ATPase H+ transporting V0 subunit e2)
- IRS2 (insulin receptor substrate 2)
- CDKN2A (cyclin dependent kinase inhibitor 2A)
- GRIA2 (glutamate ionotropic receptor AMPA type subunit 2)
- MEGF9 (multiple EGF like domains 9)
- BCL11A (BCL11 transcription factor A)
- PMP2 (peripheral myelin protein 2)
- TF (transferrin)
- MFAP3L (microfibril associated protein 3 like)
- LIMCH1 (LIM and calponin homology domains 1)
- TRIM22 (tripartite motif containing 22)
- LTBP2 (latent transforming growth factor beta binding protein 2)
- IGFBP7 (insulin like growth factor binding protein 7)
- DCN (decorin)
- TLR4 (toll like receptor 4)
- PRPF4 (pre-mRNA splicing tri-snRNP complex factor PRPF4)
- HSPA1A (heat shock protein family A (Hsp70) member 1A)
- SERPINA1 (serpin family A member 1)
- CYBB (cytochrome b-245 beta chain)
- RTN3 (reticulon 3)
- GNAS (GNAS complex locus)
- GPM6A (glycoprotein M6A)
- CCR2 (C-C motif chemokine receptor 2)
- MNDA (myeloid cell nuclear differentiation antigen)
- CLU (clusterin)
- MYL6B (myosin light chain 6B)
- AK1 (adenylate kinase 1)
- GFAP (glial fibrillary acidic protein)
- CHI3L1 (chitinase 3 like 1)
- CFI (complement factor I)
- ELANE (elastase, neutrophil expressed)
- S100A8 (S100 calcium binding protein A8)
- CCNA2 (cyclin A2)
- C3 (complement C3)
- VCAN (versican)
- TMPO (thymopoietin)
- FLI1 (Fli-1 proto-oncogene, ETS transcription factor)
- BEX1 (brain expressed X-linked 1)
- MTSS1 (MTSS I-BAR domain containing 1)
